Enoximone
Homo sapiens, Enrichr library LINCS L1000 Chem Pert Consensus Sigs

Set type: genes differentially expressed after treatment with a drug or compound
Resource: https://maayanlab.cloud/sigcom-lincs/#/Download

Up-regulated or higher (245):
LSM1, UQCR11, LAMA5, BMI1, RRS1, C2CD5, SEMA3B, TYMS, NRGN, GIPC1, PCOLCE, ARID3A, BEX1, TXNDC9, GMDS, PEG3, TIMM22, GRAMD2B, EIF5B, FAP, ADH5, CAB39, EIF5, EMX2, CSK,
CRNN, ORM1, PA2G4, OPHN1, CSNK1E, SKP2, TAF1D, AMIGO2, VAV3, FGFR3, APOH, CFI, HPGD, MIS18A, CXCL3, TRAPPC6A, IFITM3, CAMK2N1, PLOD2, ITM2C, ZNF586, DUOX2, PPARG, LSM6, CSAD,
CRIP1, CP, CASP8, TMEM259, FOXF1, TMEM126B, PLAC8, MGLL, SPINK1, PNISR, NPR3, LGR5, ATP10A, NPTX1, DACH1, CEACAM5, SRC, SIVA1, NINJ2, GRIA2, IPO13, ADM, PTK2B, NOP56, SERPINB2,
RPS27L, CDA, FZD5, TMEM184B, CST3, FABP1, ICAM4, FAT1, MANSC1, USP7, CASP10, SLIRP, VRK2, NUP210, SULT1C2, TRA2A, LY6E, CALR, GAD1, BET1, LRRC17, PPP1R3C, PCNA, PBLD, PON2,
RWDD1, RBPMS, HK2, LSM2, SLC35F2, FOXG1, LDOC1, LAMP5, XPA, RANBP1, ASPN, MECOM, CXCR4, INPP4A, CITED2, ACTG2, DNAJB6, PIEZO1, REXO2, ZMYND8, EPS8L2, CAPZA2, LSM7, ABITRAM, POLR2L,
PAXBP1, PXDN, SCD5, MRPS30, SERPINB6, TNFSF13, LDHA, HEPH, MTCL1, PTPRD, TFF1, PIM1, PGAM1, DMTF1, ID1, HIGD1A, MET, TIMM8B, PLBD1, SELENOP, UPK1B, CLDN10, TMEM50B, CCL18, VSIG4,
HOOK2, SMAGP, FBP1, P4HTM, TICAM1, LYPD1, BST2, IGFBP1, BGN, MLLT3, AMOTL2, METTL5, GNAS, HNRNPH1, CLTB, PITX1, GABRA2, CLIC5, PAH, KAT6B, AOC1, AP3S1, ESR1, ADGRG6, RBP4,
COBLL1, MAGEA3, TMEM63A, LMO3, WFDC1, MICALL1, EHD3, COL1A2, GNAI1, CRHBP, SMAD7, SPON1, BAMBI, RBM34, IFITM1, SLC27A2, ZNF587, TSPAN1, KDELR3, SNRPG, THOC1, ECM1, APOA2, SLCO4A1, CA11,
REEP1, SERPINA1, ANXA4, IFITM2, CGA, CDKN1C, MITF, TOX, CPM, DUSP11, DDX21, NME1, FEZ2, CKB, NUTF2, PWP2, EMP1, MAL, NDUFAB1, MMP1, DLC1, S100A8, EIF5A, AHSG, CHD3,
COLEC12, CXCL14, ACTN4, HOPX, TIMM17B, RELN, REX1BD, MZT2A, CYP1A2, PMM2, SEMA5A, CTSV, KANK1, CFAP298, LYZ, VDAC1, SPP1, SATB2, FAM162A, EPCAM

Down-regulated or lower (240):
GATA6, DPYSL3, AKAP12, VWF, PIK3C2B, EEF1D, CST7, PTHLH, CRABP2, INHBB, PTPRE, DYRK3, HTATIP2, DERL1, SLC7A7, PRG2, ZFP36L1, CCNB1IP1, PARP2, BTG1, IARS2, MLPH, NRCAM, ZHX2, STAM,
KCTD3, SARAF, SMAD1, CLDN5, PHB2, RRAGC, PACSIN2, C1R, WIPI1, BPIFA1, HLA-DRA, ITGB3, LAMP2, TUBA1A, TPK1, VLDLR, HACD3, APOD, EXT1, ANK2, UCHL1, MAGED2, RAP2A, RRAGD, INAVA,
PBX3, SFRP4, LTF, TFPI2, ANO1, CDC42EP4, TRIB3, FOXN3, SMC1A, DSP, CHGB, LAMB3, ABCA3, KRT14, MTUS1, RFTN1, CAV2, KLK2, IGSF3, PKP1, MX1, SERTAD2, CORO1A, SOX9, ZBTB18,
GALNT7, LIMCH1, IFI44L, CYP1B1, RDH11, USP18, RC3H2, DSC3, KRT15, ENTPD1, SLC6A15, HSPA5, CX3CR1, TARP, CALCA, SCGB2A2, ACKR1, ITPR1, ALCAM, TP63, LAMP3, NIPSNAP2, PGAP3, KTN1, LPXN,
KLHL24, GALC, SPARCL1, VAT1, BCL11A, AKT3, ANPEP, ZNF423, PNRC1, LY6D, KCNK3, SYNM, PEA15, CA2, HLA-DPA1, MSLN, USP13, CDKN1A, ZNF267, PPP3CA, RCAN1, LTBP2, E2F2, GSTA1, ADAM10,
KRT19, SYBU, KLK3, HSPA9, NR3C1, EGR2, IRS2, NTRK2, IDI1, DEGS1, TMEM106B, GREM1, ALDH3B2, FABP4, WNT4, JAG1, GPM6B, CLDN8, TGM2, TRAPPC3, PDIA3, ALDH1A3, PIP, LXN, TRIM29,
NRP1, DHRS3, HOMER2, PLA2G4A, YBX3, ABLIM1, PAX5, CCR7, MVP, NR1H2, GRB7, TSPYL5, RELB, ELOVL5, MMP7, DLD, AEBP1, SAV1, ARG2, JAK1, FAT2, STK10, CLCA2, LY75, DNM1L,
IGFBP4, CSTA, PTPRK, VPS51, TNFSF11, GEM, NEFH, SRPX, PENK, ACTN1, CCL5, AMZ2, TBC1D31, HUWE1, ANGPT2, OLFML2A, APEX1, NRIP1, DEFA4, XBP1, OPN3, CALML5, NFIB, SUN1, CCNA1,
CSRP2, SCGB1D2, RGCC, EIF2AK1, PPOX, ISG20, PIK3CA, CYP4B1, BTG2, SCGB1A1, MSMB, ADGRE1, SOS2, TSC22D1, STX4, GABRP, TNFAIP3, GNAQ, VWA5A, NUPR1, WIF1, SORL1, KRT5, CARMIL1, TMEM255A,
NELL2, XCL1, SH3BP5, ABHD4, G6PD, RBP1, GFPT2, RBM23, ATP1A1, CDK14, DNAJB2, COCH, STAG3, AZGP1, GREB1
